# PAK6

Organism: Homo sapiens
Source: Harmonizome dataset CM4AI KOLF21J CRISPRi Gene Perturbation Atlas
Set type: gene perturbation
Association: gene-gene perturbation associations by differential expression of gene A following perturbation of gene B
Measurement: gene expression by RNA-seq

p21 protein (Cdc42/Rac)-activated kinase 6. This gene encodes a member of a family of p21-stimulated serine/threonine protein kinases, which contain an amino-terminal Cdc42/Rac interactive binding (CRIB) domain and a carboxyl-terminal kinase domain. These kinases function in a number of cellular processes, including cytoskeleton rearrangement, apoptosis, and the mitogen-activated protein (MAP) kinase signaling pathway. The protein encoded by this gene interacts with androgen receptor (AR) and translocates to the nucleus, where it is involved in transcriptional regulation. Changes in expression of this gene have been linked to prostate cancer. Alternative splicing results in multiple transcript variants. [provided by RefSeq, Mar 2013] (NCBI Entrez Gene Database, 56924)

Increased expression (277):
PTGDR2, FAM180A, VWA5B2, SLC46A3, IGFL2, SPINK4, CABP4, TNFRSF6B, BTC, TEX13B, MUC1, PRODH2, WNT3A, USP26, SLC5A1, CLDN9, IL15RA, OR5H6, LIPJ, LIPK, ATP13A4, P2RY4, TMPRSS11F, ELF5, GOT1L1,
SLC6A2, SLC6A3, ZNF467, HES3, GUCY2F, GNAT1, C9orf152, FABP12, CRIP1, F2, YY2, NPIPA7, SPINK14, LRRC63, IL2RB, TAS2R19, TRPV5, RFPL2, TM4SF20, RRAD, HBA1, PAX8, PAX6, ASB10, ADH1A,
NEU4, GPR26, TAL2, MYOM3, PECAM1, MPL, SPMIP10, NECTIN4, GOLGA6L7, RIPOR1, ERVW-1, DDC, GBP6, ZNF728, RAG2, ST6GALNAC1, CLDN14, SPEM1, RSPH4A, SQOR, PMIS2, SPMIP9, LOC114841035, TEKTL1, SPATA31H1,
H2BK1, INSYN1, SMIM45, TMEM238L, LY6L, IHO1, ERFE, VXN, APOBEC3H, LMNTD1, VCX3A, CLDN23, EXOC3L1, TMEM179, KLRF1, TLR4, PTP4A1, FCGR2A, SCN10A, CD40, BBS5, TNFRSF14, STARD6, LGSN, ABCC11,
MYPN, DOK7, DOK2, XKR3, ABCA8, CLEC6A, PRDM7, CNTN6, DYNAP, HNF1B, ABCB11, TRIM63, ANKRD33, ATP6V0D2, DXO, TEX38, LRRIQ3, ADRA1B, TGM4, MAP3K19, NPBWR2, PF4V1, CPA2, CLEC4D, OR9H1,
DNAH8, CRHR1, AGXT2, GPR179, CCDC166, DPRX, BTNL2, CHRFAM7A, KCNC2, CARD9, OR2T12, FBXO39, SCN3A, EBF2, PLSCR5, CH25H, OR56A4, ZNF534, KCNA6, MLC1, CHAD, ZBED6, SNTN, DNTT, SVOP,
FGF9, GPR149, GPR142, REG1A, SPAG6, RXRG, KCNA7, NMUR2, TM4SF19, FAM151A, SYT5, GOLGA8H, ITGAM, LGALS2, LGALS4, ITGA8, PRSS21, CITED1, IL17B, TPPP3, NLRP1, LRRC3, CDH17, NEUROD2, IRX4,
TMPPE, OR6B1, OR9Q1, DHRS2, MSMP, GRM1, LGALS12, RHOJ, CD34, SLC39A12, C1orf202, PLA2G4B, CNNM4, AMY2B, FBLN5, CISD2, FAM114A1, JUN, HP1BP3, LEFTY1, ANGPT4, SNAP91, PVRIG, OPLAH, PCDHGA9,
PROZ, ZC3H11A, TNFAIP3, NENF, EEF1D, UBXN6, EPPK1, SLC26A5, MUTYH, PDCD2, ERN1, TRMT112, RPSA, MGAT2, NAGLU, PNPO, ADH4, FLOT1, VHL, TBC1D30, ZSCAN16, GMNN, ARHGEF35, RPL12, CD24,
EFEMP2, DNAAF3, GDF3, SPATA2, TMC7, SLC26A3, TP53I11, DUSP26, PCDHGB2, GSTT2B, PDSS1, FOXO3B, ZFYVE28, PMAIP1, PPIF, FSTL1, RESF1, FLI1, UBA6, LINS1, RPL13A, ECPAS, SPSB3, C17orf75, BTG2,
PSMD10, SLC25A14, ZC2HC1A, UVRAG, PPARG, TAB2, RAB28, KIZ, SOCS7, ATF1, KIAA0319L, GINS3, FLT1, GID8, OSTC, NPIPB2, H4C16, AAMP, RPS7, VMA21, CCDC144A, KLF13, PCDHA1, MYNN, AK6,
THEMIS2, DCBLD2

Decreased expression (129):
GRIN3B, TMEM187, TAS2R31, VPS41, LRRC36, PCDHGB4, GALNT5, CDC20B, TBC1D9, TBX22, GJA9, COL7A1, RASGRF1, CD101, VWC2L, DRP2, VSTM2B, CCDC68, GFRA3, NECAB2, LOC105378220, RASD2, C1QTNF12, TTLL13, MYH7B,
PLCD4, TMOD1, ABLIM3, HLA-G, ARL13A, BHMT, SLCO2B1, CFAP44, RILP, MTCL3, ALKBH6, ZNF671, MAN2C1, DCAF5, NHSL1, LINGO2, CD320, SCN9A, TICRR, ZXDB, FANK1, ANO2, MTOR, MB21D2, TP53I3,
CHST1, ELL3, CSRNP1, CATSPERT, ANGPTL7, ATP8B3, BCL6B, RELL2, FUNDC1, FLT3, MAFK, SCARB1, GLDC, FAN1, KBTBD8, EPHX2, FAM135A, SLC35G1, PRP4K, CLGN, GPATCH4, DUSP1, KCNK2, OAF, CPQ,
RPL39L, TGFBRAP1, MDH1, SMARCB1, SLC60A2, B4GALT5, DENND2C, ANKIB1, NCKAP1, MATN1, CCDC180, SPATC1, PEX11G, SCN1B, KCNJ12, NOXA1, PMP22, FOSL2, PON3, CFAP144, CCK, ADPRHL1, LONP2, ZNF582, HSPH1,
GPR156, OPN3, RBM15, RAB42, MMACHC, RAB3C, MEAF6, MYCN, PRKG1, TTC39C, MYO1D, SLC41A1, ZNF101, TTC1, CDK8, SDK2, E2F7, ZNF225, GABRG3, PKNOX1, MYO5C, ITPR2, GPATCH3, ARNT2, LOC122455342,
PUS10, CEP15, PTPRT, CTTNBP2NL
